# Cell-essential genes in 143B

Organism: Homo sapiens
Source: BioGRID ORCS
Library: Avana (CRISPRn, knockout, Cas9)
Format: Pool, negative selection
Genes scored: 17670
Analysis: CERES
Hit criterion: Score.2 (FDR) < 0.05
Study: Meyers RM (2017), PMID 29083409

To identify gene hits at an FDR < 0.05, ORCS estimated FDRs for the CERES Avana dataset using customized gold-standard positive and negative sets of genes. The custom positive set included genes essential in at least 90% of cell lines in both the CERES Avana dataset (PMID:29083409) and the 10 lines included in Bertomeu et al. (PMID:29038160). The custom negative set included genes essential in zero cell lines from one of the two datasets and in <=10% of the other dataset.

Hits (1966):
CDC123, PSMA6, SNRPD1, VCP, PSMA1, GINS2, PSMD7, CCT3, AIRIM, PSMD14, SMU1, NARS1, POLR3A, UTP4, NEDD8, MASTL, CHAF1B, YARS1, RPS20, UBTF, POLR2L, RAN, SNRPF, PSMB3, CHEK1,
ESPL1, RRM2, LSM2, ATP6V1F, XAB2, CIAO1, RFC2, SF3A1, RPL18, BUB3, EIF2S1, MIS18A, PSMA4, GUK1, ANAPC11, DPAGT1, TUBB, CDC23, DBR1, ATP6V1B2, DYNLRB1, NUDT21, CCT4, TXNL4A, KIF11,
RUVBL1, MAK16, BIRC5, SNRPB, SAE1, CDK7, POLD3, HNRNPK, SNRNP25, DONSON, CDC16, PELP1, VPS25, PSMA3, DDB1, ALDOA, RPS11, TRAPPC3, SBDS, EEF2, DDX49, EIF3I, WEE1, SNRNP200, PFDN2,
SARS1, PUF60, RPL23, TRMT112, POLR2E, MRPL21, POLR2J, GPN1, KARS1, MARS2, ETF1, NELFB, RPS16, LYRM4, TXN, MMS22L, XPO1, TCP1, PDRG1, PCNA, RPL5, TIMELESS, GGPS1, POLR3B, SUPT6H,
PHF5A, PPP2R1A, GTF2A2, FARSB, ANKLE2, FBL, DAP3, POLR2B, COPB1, POLR1C, KPNB1, UBL5, PSMA2, TONSL, HSPA9, SOD1, TBC1D3C, PSMB5, LSM7, AARS1, PWP2, RNPC3, CARS1, RNGTT, RCC1,
SPC24, RPA1, DDX55, RPL4, RRP12, UTP15, CDC45, RPL8, CDCA8, RPS9, RPL11, CCT2, RPS13, NEDD1, EARS2, RPL7, CPSF4, TUBG1, WDR43, PPWD1, NUP205, HARS1, THAP1, RABGGTB, ISCU,
DTYMK, SYS1, PRC1, MAD2L2, BUD31, PRPF19, USP36, NSF, TIMM10, NDUFA8, ALG11, CLNS1A, RPL37, SSU72, PRPF31, POLR1B, POP5, YARS2, NDUFS5, AURKB, NUF2, UBE2I, CDK1, COPB2, CHMP2A,
PRPF8, NUP133, U2AF1, RPS29, DHX37, NOL10, WDR18, SNRPE, ATP6V0C, EIF3A, COPA, CLTC, RBM14, DDX54, GPN2, SDE2, SRP54, CDK9, PAFAH1B1, TRIAP1, U2AF2, IARS2, GTF2B, RPLP2, POLR2I,
ARL2, PSMD11, SRSF2, RPP21, LONP1, MTPAP, XRCC6, PPA1, MED30, SS18L2, CIAO3, SUPV3L1, RPL14, TOP2A, EXOSC8, TTC27, MRPL39, POLR1A, DHX15, MCM5, CDC27, RBBP5, TOMM22, NCBP2, GINS1,
RPL27, PLK1, CDC5L, CDIPT, SF3A2, SNU13, POLR3H, PSMB4, POLR2A, KIF18A, MTBP, NDUFS1, POLE, RUVBL2, RPP40, WDR82, CENPN, XRN2, PGS1, RPS17, ARIH1, NUP85, WDR55, QARS1, POLR2D,
COA7, HAUS5, METTL16, SNRPD2, NIP7, DNAJC9, MRPL43, DDX10, TARS1, CLP1, IMP4, METTL14, RRM1, DTL, CENPK, LUC7L3, CDC7, NDUFB3, LARS2, VARS2, RBM22, RPL12, PSMD6, RFC3, RPL10A,
PRPF38A, EIF4A3, GAPDH, TSR1, CAPZB, HARS2, DUT, INTS9, INTS11, RACK1, NOP2, SF3B4, SRBD1, MED8, YJU2, COPS5, MCM7, ANAPC2, TUBGCP2, BUD23, HEATR1, RAD21, ZPR1, SEH1L, GINS4,
RPF2, SF1, FAU, EIF1AD, ERH, GTPBP4, RABGGTA, CNOT3, DNM2, URB1, BUB1B, LRR1, MRPS14, POLR3K, EIF5, DYNC1H1, TRNT1, DHDDS, ARMC7, MRPL33, SSBP1, RPS15A, SENP6, CCT8, SRP14,
RPS19, PSMA5, ATP6V1G1, UQCRC2, SNRNP70, ECT2, PES1, SF3B3, DDX47, VMA22, PSMD13, RPS6, CKAP5, NOC3L, NOP58, RPL3, BRF2, WDR5, JAZF1, PCBP2, ZNF830, SARS2, MSTO1, MTREX, POLRMT,
PRMT1, ALG1, OSGEP, VARS1, DNAJC17, RAD51D, EFTUD2, DARS1, CHMP3, COPS6, LSM8, TAF1C, PRELID1, CHMP6, PSMB2, SPOUT1, AK6, DDX41, MRPL41, USP5, NCAPG, NOP56, SEC13, AFG2B, SSRP1,
GARS1, MCM2, PET117, SFPQ, SMC2, RPL9, ATP5ME, NDUFS8, FOXD4, NOP16, SNAPC5, PAK1IP1, TNPO3, WDR74, TBCB, QRSL1, SAP30BP, ALG14, ACTL6A, IARS1, CPSF3, RPL31, EXOSC5, CRCP, RPL24,
RSL24D1, MRPL10, WBP11, ARCN1, CDAN1, RSL1D1, TBCD, TRRAP, TAMM41, ANAPC4, EIF2B1, CHAF1A, NFS1, PTPMT1, WDR77, SNRPA1, ABCE1, UBE2N, POLR3F, POLR2C, ATP6V0B, DHX8, EIF3B, SRSF1, DDX56,
KIF23, SUPT5H, EIF3CL, HNRNPH1, UBA2, NOC4L, DAD1, NCBP1, TTK, POLD1, RFC5, DYNC1I2, PYROXD1, EPRS1, ZMAT2, NDUFAF3, TINF2, TBC1D3H, NOP9, TFB2M, ALG2, SPC25, PRMT5, HINFP, COPS4,
ZMAT5, AARS2, TOP3A, DCTN5, CENPW, MTOR, RRS1, POLG, ECD, SRRM1, INCENP, CFAP298, NIFK, RARS2, FCF1, CHORDC1, BCS1L, RPA3, HAUS1, RAE1, UBA3, POLR2G, MAD2L1, EXOSC2, PHB2,
UBE2M, RAD51, NUP43, COPS3, GCN1, SCAP, MCM6, PKM, PSMB7, WDR12, ISY1, CNIH4, PKMYT1, TRAPPC1, SNRPG, CYC1, LTO1, RPS25, SNAP23, NUTF2, RPL13, PSMG4, RBM19, CHERP, MRPS23,
PHB1, NUP160, NDC80, GPN3, MARS1, OIP5, EXOSC4, MRTO4, SLC25A26, ATP2A2, FDXR, HYOU1, LETM1, PSMC5, UQCRB, SNF8, EIF4A1, CTCF, INTS4, SBNO1, MRPL55, MRPL15, ELP6, RPS28, MRPS25,
LSM3, SF3B5, SNRPC, NDUFB9, NAT10, MDN1, RPL19, ENO1, SNRNP35, MRPL57, THOC7, ATP1A1, CPSF1, TUT1, SNAPC1, MRPS6, COQ4, NUP93, GFM1, EIF5A, TXNRD1, ACTR1A, UPF1, SACM1L, PPP4C,
SRSF7, SPRTN, SNRPD3, CHCHD4, MRPS12, PPAN, PSMD4, CSE1L, CSNK2B, CENATAC, TBL3, CINP, ZNF492, SNW1, ELP3, RTCB, EIF3D, PPP1R12A, PRELID3B, CDC73, NSMCE1, FARS2, TAF6, TYMS, ATP6V1E1,
PDCD2, IMP3, ELOB, NPLOC4, MRPL16, NSA2, COQ7, RPL17, MED11, RPS24, PTCD3, ATP6V1A, EIF3G, INTS1, XRCC3, DHPS, NDUFS2, BANF1, POLR2K, HSPD1, KRABD5, MTG2, UFD1, TWNK, PSMB6,
GLRX5, RPL32, PSMC3, CHCHD1, HSPA5, POLR2F, EXOSC6, PRPF6, EFL1, PIK3C3, NMD3, PMPCA, ORC6, CUL1, COA6, SAP18, RANGAP1, MCM4, RACGAP1, SHQ1, DPH3, WDR75, MRPS11, STX5, RPLP0,
YKT6, TERF2, RMP64, NAA50, NUS1, NRBP1, COPG1, H3C15, PRORP, MED22, KRI1, NDUFA6, GTF3C6, CHMP4B, EMC7, GSPT1, CENPA, URI1, CWC22, NLE1, SMC6, RPS27A, WNK1, PRIM1, LSM6,
ZNF207, SRSF3, PDCD11, TARS2, GNL2, RPS8, PPP6C, NOP10, RBM25, MRPL12, CDC20, PNPT1, NSUN4, SF3B6, NACA, GEMIN5, PPP1R7, UPF2, DHX33, RBBP4, DHFR, SYMPK, CTDP1, INTS3, TFB1M,
MVK, RPL7A, NHLRC2, PMPCB, CCT5, BRIX1, NAA15, MCM3, SLC39A7, PSMD3, MRPS34, EIF2B3, NAE1, MIPEP, RIOK1, ATF4, DCTN6, LRPPRC, NDUFB6, CYCS, SEC61A1, MFN2, EIF3E, MMS19, RPP30,
MED6, PCBP1, RAD9A, SF3B1, GON4L, NXF1, ILF2, HNRNPL, GRWD1, DCTN2, COX5B, UQCRC1, UTP20, PPP1R10, HNRNPU, VPS28, WDHD1, DDX59, BMS1, SNAPC2, EIF2B2, PFDN6, DARS2, ATP5F1D, URM1,
POLE2, DHX9, RNMT, UBE2L3, RPL18A, VHL, CRNKL1, MRPS24, MRPS16, XRCC2, TRAPPC4, MRPL38, HNRNPC, EXOSC10, NDUFAF7, TTC4, ATP5F1A, ELP5, FASTKD5, ILF3, RPS12, COPE, MRE11, MED17, SART3,
MFAP1, BORA, MRPL20, GNB1L, FOXRED1, MRPL18, ACTR6, IPO11, MED4, OXSM, HNRNPM, EIF2AK4, MAGOH, NOL9, MIS18BP1, CNOT1, CCNA2, DDOST, ZNHIT2, GEMIN6, EMC1, ATP5F1B, RPA2, NCAPH, ZNHIT6,
LTV1, NUP214, PMF1, RPS23, COX6C, MYBL2, NDOR1, UQCRH, NDUFB10, MRPL14, ASNS, TSPYL5, RRP7A, TARDBP, CEBPZ, EEF1G, MYC, TICRR, CIAO2B, PPP2CA, PARS2, CDC6, WDR70, TRAPPC11, VMA12,
TTI1, SRFBP1, DDX51, WARS1, RPS7, CACTIN, ACTR10, CSTF1, POLG2, AQR, NDUFC2, NDUFB7, GPS1, AFG3L2, ORC5, RPN1, EIF3M, MRPL49, ZNF559, SMC3, PCID2, SLU7, OTOP1, SNAPC3, SMG6,
NUBP2, RIC1, ATP5F1E, RPL38, BYSL, SNIP1, COX7C, NDUFS7, NELFA, TAF5, RPS15, METTL17, MRPS5, ATL2, THG1L, POP1, POTEG, NOP14, UTP23, UBIAD1, MRPS26, HSPE1, NDUFB8, TIMM13, MRPS21,
ROMO1, NHP2, MRPL53, TUBA1C, GRPEL1, SUPT16H, RFT1, ACTR8, PELO, TMA16, MIS12, TOMM40, DNAJA3, RPS3, HAUS4, TANGO6, PSMC2, NDUFA2, RPL15, CPSF2, METAP2, MCM3AP, RPAIN, NCAPD2, ELP1,
NDUFAF4, ZBTB11, IBA57, KCTD10, CIAPIN1, CHMP5, BCLAF1, ANAPC5, TOPBP1, PPARGC1B, LSM10, PSMD1, SNRNP27, PABPN1, LSM4, EMC3, PTPA, FARSA, RBM28, NRF1, SEPHS2, PPP1R8, CFAP20, KRR1, MRPL22,
NVL, RPLP1, CARS2, LSM5, NDUFA11, NUBPL, POLR1H, TPX2, TRIT1, HSCB, PPIL4, TOP1, H2BC11, DMAP1, CCT6A, PLRG1, NDUFAF8, PRPF38B, RPL27A, CMPK1, ANKRD20A2P, NARS2, TSEN54, COPZ1, RRP1,
DNM1L, HJURP, TOMM20, MRPL28, NOL7, CHD4, SLC7A6OS, PI4KA, ESS2, NDUFB2, NUP62, UTP18, NDUFAF1, PREB, MED26, EXOSC7, SRP72, RARS1, EIF6, ATP6V1C1, ZBTB35, NOB1, RBM8A, SON, GMNN,
SKP1, COX6B1, CDC37, RPL36, METAP1, RPL37A, RTF2, ATR, PMVK, WDR3, GTF3A, DNAJC11, TFAM, POLA2, PAM16, SPDYE1, ACTR2, MPHOSPH10, PPA2, ELL, GTF3C4, RPS5, MRPL46, SLC25A3, GTF2E1,
USP37, RCC1L, RRN3, NBEAL1, MRPL47, USP39, LARS1, MED18, RPP14, POLR3E, EXOSC9, RBBP6, NDUFA9, ST20-MTHFS, MRPS27, TAF1B, SRF, TXNL4B, FBXO5, MRPL45, RBMXL1, RPTOR, ZCRB1, BOP1, KANSL3,
MRPS2, TRMT5, MRPL23, ZNG1B, SF3B2, UQCRFS1, XRN1, AHCTF1, RNASEH2A, KIN, IPO7, LSG1, PSMG3, SLC35B1, GJA3, NOL6, GINS3, TUBGCP3, HMGCS1, MEPCE, MRPL48, RPS14, UTP6, RPL23A, CDC42,
NAA20, POLR3C, DCTN3, CCNL1, EXOSC1, MRPL4, SYF2, DNAAF10, SMARCB1, SCFD1, SMC4, EXOC4, VIRMA, WDR7, RPL35, SGO1, ALYREF, MRPL27, PPIL2, DDX24, CENPT, PSMA7, TBCC, GOSR2, PLA2G10,
TIMM44, XRCC5, RPS3A, TELO2, PITRM1, GTPBP10, RAB18, ATP5MF, CUL3, GTF2H4, CTR9, ELAC2, FAM25G, NRDE2, TPT1, RPAP1, TSEN2, PSMC1, SRSF10, PSMC6, KAT8, USPL1, EP400, PABPC1, FNTB,
DDX18, RPS2, PRPF4, NDUFA10, SMG7, GTF2A1, TLN1, SRP9, EIF4B, RPS18, CCNK, INTS14, POLR2H, MRPL17, EIF5B, SRSF11, YBEY, TSG101, MRM2, PSMD2, FEN1, MRPL51, YRDC, RAD17, RBM48,
WDR33, IPO13, TRAPPC8, CEP131, MRPL40, THOC5, VRK1, PGAM1, PSMC4, NOL11, MRPL34, TBCA, COX4I1, POLD2, PRPF40A, ELP2, EBNA1BP2, TAF2, OPA1, DDX23, PAXBP1, GTF2H1, C9orf78, AGAP6, PNKP,
RIOK2, TEN1, DDX39B, PRPF3, EEF1A1, BANP, INTS5, MRPL54, MBTPS1, NUBP1, PSMD12, GGTLC2, VPS13D, ABCF1, NDUFB4, PFDN1, NOL12, CNN2, BRD4, TUBGCP5, VPS18, DCTN4, IK, SKIC8, SETD1A,
TIMM9, NCAPH2, PWP1, RAD51C, MYBBP1A, H2BC14, LIAS, PAF1, ANAPC1, ACSL3, LIG3, COPS8, DOLK, NMT1, ATP5F1C, STX18, PYM1, KIF20A, DLD, MRPL13, ERAL1, TUBGCP4, ADAT2, HAUS6, SMG1,
ORC3, NELFCD, RPL26, OR4F4, COX5A, MTG1, TPI1, LSM11, NFYB, ESF1, THOC3, SURF1, RMI1, ECSIT, SEM1, GFER, U2SURP, TICAM2, BRF1, UTP3, EIF2B4, NAPA, TIPIN, RPAP2, CHMP1A,
PTBP1, GBF1, GRSF1, DDX19A, PPP1R11, RPL36AL, SMG5, LIPT1, FECH, RRP15, NOTCH2NLA, MVD, MRPS33, VMP1, RPL34, HMGN2, CSTF3, EEF1B2, SUGP1, UROD, DHX16, SEC61G, PRKRA, PTPN23, CCNH,
RNASEH2C, HDAC3, GTF3C2, FBXO42, COX17, EIF4G1, KRAS, DOHH, MRPS35, AURKA, NUDC, EIF4E, ZC3H18, KLC2, VEZT, NDC1, SPDL1, PSTK, TRUB2, PSMG2, DIS3, PPIE, ALG1L1P, NSL1, GTF2E2,
RCL1, LAMTOR2, DDX28, CRLS1, NOP53, ERCC2, TAF8, GTF3C5, METTL3, MOCS3, TTF2, RNPS1, PLK4, ISCA2, DSN1, PCYT1A, TERF1, MRPL35, MRPL32, COXFA4, RFC4, DDX42, EIF4G2, SKA3, AQP7,
GOLGA6A, NCAPG2, RBM17, IFITM2, NOPCHAP1, DNLZ, SNAPC4, DENR, ZSCAN20, GATB, COX14, SNRNP40, FOXR1, CTC1, STARD7, CCAR1, SAMM50, KAT5, GTF2H3, DDX20, PCF11, TRAPPC5, FIS1, MTFMT, NUCLEOLIN,
ATP6V1D, UBA52, MRPS7, NCAPD3, HAUS3, HSPE1-MOB4, MRPL36, CDT1, KTI12, GALP, TMEM258, UQCRQ, TAF1A, TNNT2, C1QBP, CTU2, UTP11, NSMCE3, DCLRE1B, CDK11A, CMTR1, PPIH, SDC1, DPH6, OR5K2,
ZNF273, UTP25, MRPS9, TAF7, ZNF236, CDCA3, HAUS8, PPY, LCE1C, ZNHIT3, POLR1E, RPUSD3, NDUFAF5, COX19, AFG2A, CUL2, SRRT, CTNNBL1, OR7D4, RBM39, LIN9, TPRKB, NDUFAB1, PSMB1, RPN2,
H2AC20, MRPL37, MRPL24, VPS33A, GNL3, ZNF254, NCKAP1, NUP107, ZNF676, TRIP13, BUB1, SOD2, NME6, COX16, NAA25, GPX4, CCNB1, PDAP1, ATP5PB, TMED7, TNFAIP2, H2AC12, PDE12, HAMP, SPCS2,
STRN, MRM3, ATP5PD, MNAT1, TIMM29, ETFB, ORC4, UBR4, UBAP1, ORC1, GTF3C1, XPO5, POLR1F, DNTTIP2, RUMY2, PTK2, SMNDC1, CPNE7, PPP1R2, CCT7, DCTN1, MED21, LENG8, INTS7, RPL30,
CDC40, VPS54, CEP43, SF3A3, PISD, COX11, NOA1, PC, POP4, PTCD1, YY1, UQCC2, SFSWAP, TUBB8, KDM8, ARF4, SGPP1, CCND1, PNN, MCRS1, ANAPC10, CENPC, INTS15, TSLIG1, LAMTOR4,
SRP68, NDUFS3, MRPL9, SURF6, MRPS10, EIF2B5, DDX11, TFIP11, LRRC37A3, NELFE, VPS29, ACAD9, GRAMD1A, MCMBP, VPS41, SASS6, INTS8, EEFSEC, LCE1B, CEP192, ANAPC15, ARID3A, RFFL, NUCB1, RGPD6,
FTSJ3, MRPL19, SUMO2, DYNLL1, SDAD1, ANKRD49, EXOC3, COX15, TAF10, NDUFA13, OR1J1, RBBP8, H2BC4, ATRIP, NPAT, TMED8, RANBP2, PRKRIP1, ZNF442, POLR1G, ZC3H8, NOL8, EMC2, CENPP, DPH1,
RPF1, SUPT4H1, BRCA1, TRIP6, GFM2, MTERF4, PDCD6, NFYC, CENPL, COA3, CENPS, CENPH, CHGA, COQ2, IFITM3, COG3, ACHE, RPS10, SIN3A, PLEKHN1, OR2M3, TUBA1B, URB2, NUP88, DPY19L2,
GTF2F2, ZNF574, KANSL2, POM121, NBPF3, REXO2, HEMK2, TEFM, MTF1, YPEL5, OR8D1, TCOF1, CCDC86, CCDC159, EIF3H, ARGLU1, SSBP3, DDX52, ZFP90, BHMT2, ZNF728, MRPS17, HMBS, COA5, PSME1,
PPP2R3C, THOC6, MRPL30, ATP5PF, RTRAF, UBE2T, CHP1, KRT10, CDCA5, ITGB7, INS, ADAT3, FMC1-LUC7L2, SNRNP48, SLC25A19, TRAF2, JTB, RPL17-C18orf32, AURKAIP1, IYD, TSFM, COX20, GOT2, PHAX, SDHAF2,
ANAPC13, NR2C2AP, RGPD4, YBX1, WDR4, H2AX, MAT2A, DHFR2, GOLGA6L10, TRMT61A, ZFP69B, DSCR4, ARPC3, DDX27, UROS, PPP1CB, SMN2, H2AC13, KCMF1, NDUFV2, OR2T3, RPL41, NOC2L, KNL1, OR1D2,
E4F1, VPS51, RRP36, GLE1, METTL1, EEF2KMT, MED7, ARRB1, MRPS18B, ATPAF2, MRPS28, CDC50A, GYS1, PPP1CA, NUP155, STN1, WWTR1, GTF2H2C, SEC16A, ARFRP1, EAF1, FPGS, CFL1, LIN54, KRTAP5-7,
GAK, MALSU1, MAX, PLEKHG3, FAM32A, EXOC5, ERVW-1, ASB4, POLR3D, TEX10, VPS35, COPS2, MYO1H, CBX1, NDUFA5, ELOC, WTAP, GATC, HLA-C, TBC1D3B, OLFML3, RHEB, TAF12, FAM86B1, POGZ,
COX18, MED20, OR7A17, ARPC4, MRPS22, BTBD9, PPP6R3, GTPBP8, SNRPA, RPSA, CFAP97, TIMMDC1, KLHL11, TPR, SMARCE1, NAF1, RTTN, FXN, RPP38, TMSB10, KRTAP4-2, INTS13, DEF8, RNF4, ATP6V0D1,
TUFM, CWC27, STRAP, USP8, VKORC1L1, MRPS15, PYURF, IPO9, WBP1L, BAK1, HOXD13, RPL7L1, NGDN, HMGCR, EWSR1, TMEM184A, HAPSTR1, PPIL1, ZNF317, RPS19BP1, KATNB1, MRPS31, ECT2L, ATP6V1H, ZCCHC9,
SMC5, MRPL2, NDUFA3, PDPK1, H2AC4, WSCD2, AATF, GPX5, TRAIP, ISCA1, TIMCC, GLMN, TBP, CCDC59, MTO1, RNF14, REV3L, NDUFC1, EPN3, BARD1, RRP9, PSMG1, NUP54, TP53RK, CYB5R4,
SPCS3, ERCC3, BAP1, CCP110, UQCC1, DDX21, EDRF1, NKAPD1, MRPL50, CNOT9, GADD45GIP1, MRPL52, NGRN, CMKLR1, SPDYE2, GTF2H2, H3-3A, TMEM170B, GEMIN7, NUP153, GCSH, TUBA1A, LRRC15, AHCY, HOXA13,
CLSPN, RBAK-RBAKDN, NSRP1, ZNRD2, RPUSD4, SART1, NPIPA1, TIPRL, TIAL1, CEBPA, WDR46, FIP1L1, BRK1, WDR24, SINHCAF, TBCE, KANSL1, H2BC13, PPL, PRDM10, FGF10, BTF3, PPAN-P2RY11, YEATS4, C8orf44,
NAPG, OR8A1, RAD50, MTERF3, NPIPA5, PAFAH1B2, PPM1E, ACIN1, OR11H1, MTRFR, RTN4IP1, NDUFB5, CTU1, DICER1, SEPSECS, RAD1, C19orf53, REV1, CAPRIN2, CPSF6, MYADM, GMPPB, HOXB13, NDUFV1, RTF1,
YAE1, KCNA10, PNISR, SETDB1, POM121C, CEP85, PSMD8, ZNF692, TRMT6, WBP1, RNF8, DPH2, WDR25, CADM4, SLC7A8, ACTB, GOLGA6L6, NUMBL, PFDN5, BCL2L1, LIN37, NAA35, FANCI, SLC25A25, TXNDC17,
VPS37A, MEAF6, OR51E1, PET100, ZNF679, IFNLR1, HIGD2A, DPPA3, HGS, ATXN10, ATP1B3, HAT1, ZNF253, PRR5-ARHGAP8, ZNF468, NASP, TCL1B, LAMTOR3, LPA, AAAS, TSEN34, USH1G, SSB, RPL6, MRPL3,
SMPD3, H2BC15, MZT1, EMC4, CCDC106, TAF1D, DUSP5, MED27, COX6A1, ISG20L2, MED9, CCDC144NL, NBAS, CCDC9, RILPL2, NPM1, BRCA2, SMAGP, NFU1, CFAP410, YTHDC1, GOLGA6D, PPIAL4G, TGFB1I1, SREBF1,
ZNF816-ZNF321P, OR1E2, WDR48, NDUFAF6, ADAR, NOLC1, RIF1, SH3RF2, GEMIN4, KCNC3, RPAP3, PPP4R2, GABPA, CNOT2, LSP1, SCO2, UBC, NRBF2, OSTC, SNUPN, GSDMA, ERCC4, ANKS6, LURAP1L, SRPRA,
HMGB1, PRRC2A, TTI2, ALX3, RIPK3, ELP4, UNC50, DLST, NUDT4, H3C13, SMUG1, ZWINT, CXCL14, KLF7, PSD4, EXOSC3, AASDHPPT, NPHS1, H2BC6, OR10C1, NFRKB, BTF3L4, SLBP, ATP5PO, SRRM4,
GET3, RHOQ, CCDC174, GPR17, CDK12, DLG1, HS3ST6, SRCAP, PRAMEF17, UBXN4, SPATA31A6, DIMT1, UPF3A, LRRC37B, PABPN1L, DNAJC13, ZNF480, RINT1, H2AC6, ADSS1, KRTAP9-4, PRSS50, TRIP12, PHF12, INTS2,
WDR36, DDX6, POP7, FERMT2, JHY, BNIP1, FDPS, PDSS2, DDX19B, RSRC2, ZFC3H1, ELAVL1, OR6F1, PRPF18, RNF40, RPE, ANGEL1, HOXA11, CPOX, EIF1, TP53I3, MRPS18C, SCAF1, RBM33, INO80B,
ACOT12, UBE2H, INTS10, MCAT, MATR3, UBA5, SDHB, NUP98, NPEPPS, LINC03040, NSMCE2, AGAP5, COG2, SRP19, OR4S1, DR1

Cells: 143B (Osteosarcoma Cell Line)
Setup: Timecourse, 21 Days
Phenotype: cell proliferation
